Organism: Homo sapiens
Source: Harmonizome dataset Carcinogenome Chemical Perturbation Carcinogenicity Signatures
Set type: small molecule perturbation
Association: gene-small molecule perturbation associations by differential expression of gene following small molecule perturbation
Measurement: gene expression by L1000 assay

Increased expression (28):
NOTCH1 IL1B LCN2 ADRB2 P4HTM SSBP2 CLPX SNAP25 ATP11B CHN1 VAV3 NPDC1 DCUN1D4 NFATC4 TREM1 DNAJC15 EGF SQOR EPHA3 ADGRA2 PDGFD TRAPPC4 SPTAN1 NLGN3 GSTZ1
ADAMTS5 TIMM17B MAPKAPK5

Decreased expression (29):
ST6GALNAC2, SCAND1, DNAJA3, TLCD3A, NGRN, CCNB2, CDKN1B, SLC7A5, CRELD2, C2CD5, ICAM3, FGFR4, HERPUD1, OXA1L, MAP7, PPP2R5E, CCP110, HSPB8, TRAP1, SLC35F2, HMOX2, GNAS, SFTPD, HERC2, HLA-DMA,
SNCA, SDF2L1, LSM5, CCNB1

Gene set: CRCGN013_HEPG2_24H:J22
CH-223191 2.62 um perturbation at 24 h in HEPG2 (Carcinogenome)
